Organism: Homo sapiens
Source: Enrichr library Proteomics Drug Atlas 2023
Set type: proteins whose abundance changes after treatment with a compound
Resource: https://www.nature.com/articles/s41587-022-01539-0

Up-regulated or higher (143):
- NRP1 (neuropilin 1)
- ZFHX3 (zinc finger homeobox 3)
- ANKRD39 (ankyrin repeat domain 39)
- TRPT1 (tRNA phosphotransferase 1)
- AMMECR1 (AMMECR nuclear protein 1)
- ZC3H14 (zinc finger CCCH-type containing 14)
- ETNK2 (ethanolamine kinase 2)
- FKBPL (FKBP prolyl isomerase like)
- PPP1R13B (protein phosphatase 1 regulatory subunit 13B)
- CNTLN (centlein)
- BET1 (Bet1 golgi vesicular membrane trafficking protein)
- SH3BGRL (SH3 domain binding glutamate rich protein like)
- ARSB (arylsulfatase B)
- ESYT2 (extended synaptotagmin 2)
- SPIN4 (spindlin family member 4)
- CBLL1 (Cbl proto-oncogene like 1)
- CCNQ (cyclin Q)
- TFPI (tissue factor pathway inhibitor)
- NAV2 (neuron navigator 2)
- VMA22 (vacuolar ATPase assembly factor VMA22)
- HOXB4 (homeobox B4)
- EPB41L1 (erythrocyte membrane protein band 4.1 like 1)
- TWSG1 (twisted gastrulation BMP signaling modulator 1)
- SMIM26 (small integral membrane protein 26)
- TMEM192 (transmembrane protein 192)
- ZNF296 (zinc finger protein 296)
- TTLL5 (tubulin tyrosine ligase like 5)
- USP53 (ubiquitin specific peptidase 53)
- SP6 (Sp6 transcription factor)
- ATP9A (ATPase phospholipid transporting 9A)
- ALDH1L1 (aldehyde dehydrogenase 1 family member L1)
- HACD2 (3-hydroxyacyl-CoA dehydratase 2)
- GSTA1 (glutathione S-transferase alpha 1)
- PHF1 (PHD finger protein 1)
- CEP295 (centrosomal protein 295)
- TLR3 (toll like receptor 3)
- CAMK1 (calcium/calmodulin dependent protein kinase I)
- MSMO1 (methylsterol monooxygenase 1)
- IFT70A (intraflagellar transport 70A)
- ALS2CL (ALS2 C-terminal like)
- WHR1 (winged helix repair factor 1)
- CFAP410 (cilia and flagella associated protein 410)
- HACE1 (HECT domain and ankyrin repeat containing E3 ubiquitin protein ligase 1)
- JDP2 (Jun dimerization protein 2)
- FRMPD3 (FERM and PDZ domain containing 3)
- MFSD6 (major facilitator superfamily domain containing 6)
- AKNA (AT-hook transcription factor)
- BOD1 (biorientation of chromosomes in cell division 1)
- BCDIN3D (BCDIN3 domain containing RNA methyltransferase)
- KDELR3 (KDEL endoplasmic reticulum protein retention receptor 3)
- RTN4RL2 (reticulon 4 receptor like 2)
- TOB1 (transducer of ERBB2, 1)
- GTF2A2 (general transcription factor IIA subunit 2)
- FAM199X (family with sequence similarity 199, X-linked)
- ZNF557 (zinc finger protein 557)
- TRIB1 (tribbles pseudokinase 1)
- COMMD3 (COMM domain containing 3)
- TMEM39B (transmembrane protein 39B)
- GEMIN2 (gem nuclear organelle associated protein 2)
- DNPH1 (2'-deoxynucleoside 5'-phosphate N-hydrolase 1)
- DNASE1L1 (deoxyribonuclease 1 like 1)
- KAT5 (lysine acetyltransferase 5)
- CC2D2A (coiled-coil and C2 domain containing 2A)
- CLASP2 (cytoplasmic linker associated protein 2)
- DMAC2L (distal membrane arm assembly component 2 like)
- AURKAIP1 (aurora kinase A interacting protein 1)
- GRHL1 (grainyhead like transcription factor 1)
- TBC1D7 (TBC1 domain family member 7)
- EVA1C (eva-1 homolog C)
- COPZ1 (coat protein complex I subunit zeta 1)
- MPHOSPH9 (M-phase phosphoprotein 9)
- FGGY (FGGY carbohydrate kinase domain containing)
- DIXDC1 (DIX domain containing 1)
- TBP (TATA-box binding protein)
- MICOS10 (mitochondrial contact site and cristae organizing system subunit 10)
- MYH13 (myosin heavy chain 13)
- PABPC1 (poly(A) binding protein cytoplasmic 1)
- SLC10A4 (solute carrier family 10 member 4)
- LIPA (lipase A, lysosomal acid type)
- UROS (uroporphyrinogen III synthase)
- TLE1 (TLE family member 1, transcriptional corepressor)
- REEP1 (receptor accessory protein 1)
- RUSC2 (RUN and SH3 domain containing 2)
- FAAP24 (FA core complex associated protein 24)
- CCT6B (chaperonin containing TCP1 subunit 6B)
- PRKD3 (protein kinase D3)
- ABHD3 (abhydrolase domain containing 3, phospholipase)
- CDC37 (cell division cycle 37, HSP90 cochaperone)
- IL27RA (interleukin 27 receptor subunit alpha)
- FAT3 (FAT atypical cadherin 3)
- TXNL4B (thioredoxin like 4B)
- TFR2 (transferrin receptor 2)
- PSMD4 (proteasome 26S subunit ubiquitin receptor, non-ATPase 4)
- SARAF (store-operated calcium entry associated regulatory factor)
- PIK3CD (phosphatidylinositol-4,5-bisphosphate 3-kinase catalytic subunit delta)
- DEF8 (differentially expressed in FDCP 8 homolog)
- TNIP2 (TNFAIP3 interacting protein 2)
- CCDC57 (coiled-coil domain containing 57)
- ZFYVE9 (zinc finger FYVE-type containing 9)
- ATXN1L (ataxin 1 like)
- PRELID1 (PRELI domain containing 1)
- BAZ2B (bromodomain adjacent to zinc finger domain 2B)
- BCAS2 (BCAS2 pre-mRNA processing factor)
- VMA12 (vacuolar ATPase assembly factor VMA12)
- IGFN1 (immunoglobulin like and fibronectin type III domain containing 1)
- MEGF6 (multiple EGF like domains 6)
- ZNF227 (zinc finger protein 227)
- IFRD1 (interferon related developmental regulator 1)
- CARD8 (caspase recruitment domain family member 8)
- TM7SF3 (transmembrane 7 superfamily member 3)
- SOCS7 (suppressor of cytokine signaling 7)
- ZNF395 (zinc finger protein 395)
- SLC38A12 (solute carrier family 38 member 12)
- MAP3K21 (mitogen-activated protein kinase kinase kinase 21)
- NUCKS1 (nuclear casein kinase and cyclin dependent kinase substrate 1)
- MED28 (mediator complex subunit 28)
- MICB (MHC class I polypeptide-related sequence B)
- HLA-E (major histocompatibility complex, class I, E)
- NOTCH3 (notch receptor 3)
- FN1 (fibronectin 1)
- TCOF1 (treacle ribosome biogenesis factor 1)
- IRF3 (interferon regulatory factor 3)
- TMEM129 (transmembrane protein 129, E3 ubiquitin ligase)
- TSSC4 (tumor suppressing subtransferable candidate 4)
- BMP4 (bone morphogenetic protein 4)
- PIP5K1A (phosphatidylinositol-4-phosphate 5-kinase type 1 alpha)
- ETV6 (ETS variant transcription factor 6)
- PLXNB1 (plexin B1)
- KLF5 (KLF transcription factor 5)
- ARL14EPL (ARF like GTPase 14 effector protein like)
- ZNF276 (zinc finger protein 276)
- TUBAL3 (tubulin alpha like 3)
- GRTP1 (growth hormone regulated TBC protein 1)
- VASN (vasorin)
- TNNI3 (troponin I3, cardiac type)
- ADGRV1 (adhesion G protein-coupled receptor V1)
- CCDC170 (coiled-coil domain containing 170)
- SETDB2 (SET domain bifurcated histone lysine methyltransferase 2)
- ANKEF1 (ankyrin repeat and EF-hand domain containing 1)
- RFLNB (refilin B)
- ZNF250 (zinc finger protein 250)
- RAB30 (RAB30, member RAS oncogene family)
- SP110 (SP110 nuclear body protein)

Down-regulated or lower (148):
- ABCA7 (ATP binding cassette subfamily A member 7)
- ABHD18 (abhydrolase domain containing 18)
- ACTN3 (actinin alpha 3)
- ADCY6 (adenylate cyclase 6)
- AGAP2 (ArfGAP with GTPase domain, ankyrin repeat and PH domain 2)
- ALDH1A1 (aldehyde dehydrogenase 1 family member A1)
- ALG3 (ALG3 alpha-1,3- mannosyltransferase)
- AMACR (alpha-methylacyl-CoA racemase)
- AMPD1 (adenosine monophosphate deaminase 1)
- AP5S1 (adaptor related protein complex 5 subunit sigma 1)
- APOBEC3G (apolipoprotein B mRNA editing enzyme catalytic subunit 3G)
- APOE (apolipoprotein E)
- ARAP2 (ArfGAP with RhoGAP domain, ankyrin repeat and PH domain 2)
- ATP6V1F (ATPase H+ transporting V1 subunit F)
- AUNIP (aurora kinase A and ninein interacting protein)
- BBS7 (Bardet-Biedl syndrome 7)
- BDP1 (BDP1 general transcription factor IIIB subunit)
- BEND7 (BEN domain containing 7)
- BLZF1 (basic leucine zipper nuclear factor 1)
- CAB39L (calcium binding protein 39 like)
- CACNA2D2 (calcium voltage-gated channel auxiliary subunit alpha2delta 2)
- CCND3 (cyclin D3)
- CD320 (CD320 molecule)
- CDKN1B (cyclin dependent kinase inhibitor 1B)
- CEP104 (centrosomal protein 104)
- CILP2 (cartilage intermediate layer protein 2)
- CLCN7 (Cl-/H+ antiporter 7)
- CMC1 (C-X9-C motif containing 1)
- CRELD1 (CRELD disulfide isomerase 1)
- DCAF16 (DDB1 and CUL4 associated factor 16)
- DCAF4 (DDB1 and CUL4 associated factor 4)
- DIPK1A (divergent protein kinase domain 1A)
- DNAH2 (dynein axonemal heavy chain 2)
- DNAJC22 (DnaJ heat shock protein family (Hsp40) member C22)
- DNAL4 (dynein axonemal light chain 4)
- DPY19L2 (dpy-19 like 2)
- DSCAM (DS cell adhesion molecule)
- DTX2 (deltex E3 ubiquitin ligase 2)
- DYNC2LI1 (dynein cytoplasmic 2 light intermediate chain 1)
- EFNB2 (ephrin B2)
- EGR1 (early growth response 1)
- EHF (ETS homologous factor)
- ENO1 (enolase 1)
- EPHA1 (EPH receptor A1)
- ERBB3 (erb-b2 receptor tyrosine kinase 3)
- ERICH5 (glutamate rich 5)
- FAM133A (family with sequence similarity 133 member A)
- FAM135B (family with sequence similarity 135 member B)
- FOXC1 (forkhead box C1)
- FOXO1 (forkhead box O1)
- GAB1 (GRB2 associated binding protein 1)
- GPANK1 (G-patch domain and ankyrin repeats 1)
- GSTO2 (glutathione S-transferase omega 2)
- HAL (histidine ammonia-lyase)
- HIPK1 (homeodomain interacting protein kinase 1)
- HIVEP3 (HIVEP zinc finger 3)
- HM13 (histocompatibility minor 13)
- HNF4A (hepatocyte nuclear factor 4 alpha)
- HSH2D (hematopoietic SH2 domain containing)
- HSPA12B (heat shock protein family A (Hsp70) member 12B)
- IL6ST (interleukin 6 cytokine family signal transducer)
- IMMP2L (inner mitochondrial membrane peptidase subunit 2)
- IMPA2 (inositol monophosphatase 2)
- INHBA (inhibin subunit beta A)
- ITGB1BP1 (integrin subunit beta 1 binding protein 1)
- ITPKB (inositol-trisphosphate 3-kinase B)
- KLC1 (kinesin light chain 1)
- KMT2B (lysine methyltransferase 2B)
- LEPROTL1 (leptin receptor overlapping transcript like 1)
- LRRC28 (leucine rich repeat containing 28)
- LSM5 (LSM5 homolog, U6 small nuclear RNA and mRNA degradation associated)
- MEX3A (mex-3 RNA binding family member A)
- MIB2 (MIB E3 ubiquitin protein ligase 2)
- MID1IP1 (MID1 interacting protein 1)
- MID2 (midline 2)
- MISP3 (MISP family member 3)
- MKRN1 (makorin ring finger protein 1)
- MYO15B (myosin XVB)
- MYZAP (myocardial zonula adherens protein)
- NALCN (sodium leak channel, non-selective)
- NQO2 (N-ribosyldihydronicotinamide:quinone dehydrogenase 2)
- ODF2L (outer dense fiber of sperm tails 2 like)
- OSTF1 (osteoclast stimulating factor 1)
- PCBD2 (pterin-4 alpha-carbinolamine dehydratase 2)
- PDE2A (phosphodiesterase 2A)
- PDE4DIP (phosphodiesterase 4D interacting protein)
- PFN2 (profilin 2)
- PIP (prolactin induced protein)
- PLEKHH2 (pleckstrin homology, MyTH4 and FERM domain containing H2)
- PML (PML nuclear body scaffold)
- PRDM4 (PR/SET domain 4)
- PTPRB (protein tyrosine phosphatase receptor type B)
- RAB26 (RAB26, member RAS oncogene family)
- RAB27B (RAB27B, member RAS oncogene family)
- RBMS1 (RNA binding motif single stranded interacting protein 1)
- RFNG (RFNG O-fucosylpeptide 3-beta-N-acetylglucosaminyltransferase)
- RNASE4 (ribonuclease A family member 4)
- RTN2 (reticulon 2)
- SARDH (sarcosine dehydrogenase)
- SCNN1A (sodium channel epithelial 1 subunit alpha)
- SDCBP (syndecan binding protein)
- SDR16C5 (short chain dehydrogenase/reductase family 16C member 5)
- SEMA4F (ssemaphorin 4F)
- SERAC1 (serine active site containing 1)
- SGTB (small glutamine rich tetratricopeptide repeat co-chaperone beta)
- SH3BGRL2 (SH3 domain binding glutamate rich protein like 2)
- SHROOM1 (shroom family member 1)
- SLC15A4 (solute carrier family 15 member 4)
- SLC25A26 (solute carrier family 25 member 26)
- SLC25A28 (solute carrier family 25 member 28)
- SLC43A2 (solute carrier family 43 member 2)
- SLC6A17 (solute carrier family 6 member 17)
- SLC9B2 (solute carrier family 9 member B2)
- SMIM19 (small integral membrane protein 19)
- SMTN (smoothelin)
- SNX10 (sorting nexin 10)
- SUCLG2 (succinate-CoA ligase GDP-forming subunit beta)
- SUCO (SUN domain containing ossification factor)
- TEN1 (TEN1 subunit of CST complex)
- TICRR (TOPBP1 interacting checkpoint and replication regulator)
- TIMP2 (TIMP metallopeptidase inhibitor 2)
- TMCC3 (transmembrane and coiled-coil domain family 3)
- TMEM259 (transmembrane protein 259)
- TNFRSF6B (TNF receptor superfamily member 6b)
- TNFSF9 (TNF superfamily member 9)
- TPGS2 (tubulin polyglutamylase complex subunit 2)
- TRAF3IP2 (TRAF3 interacting protein 2)
- TRAK2 (trafficking kinesin protein 2)
- TRAM2 (translocation associated membrane protein 2)
- TRIML2 (tripartite motif family like 2)
- TSPAN4 (tetraspanin 4)
- TWF1 (twinfilin actin binding protein 1)
- VPS54 (VPS54 subunit of GARP complex)
- WDR19 (WD repeat domain 19)
- XTBD1 (XRN2 binding domain containing 1)
- YBX3 (Y-box binding protein 3)
- ZBTB3 (zinc finger and BTB domain containing 3)
- ZFYVE1 (zinc finger FYVE-type containing 1)
- ZNF264 (zinc finger protein 264)
- ZNF362 (zinc finger protein 362)
- ZNF483 (zinc finger protein 483)
- ZNF490 (zinc finger protein 490)
- ZNF518B (zinc finger protein 518B)
- ZNF652 (zinc finger protein 652)
- ZNF654 (zinc finger protein 654)
- ZNF672 (zinc finger protein 672)
- ZNF711 (ZFX family zinc finger ZNF711)
- ZNF823 (zinc finger protein 823)

Set: Treprostinil
